Cell-essential genes in IM-9
Homo sapiens, BioGRID ORCS

Genes with a Scaled Bayesian Factor (BF) greater than 0 were identified as fitness genes (hits) for this cell line in this CRISPR screen. The modified BAGEL analysis computed gene-level BFs by the sgRNAs by averaging them instead of summing them. A 5% FDR threshold was used.

Cells: IM-9 (B-lymphoblastoid cell line)
Setup: Timecourse, 14 Days
Phenotype: cell proliferation
Library: Human CRISPR Library v.1.1 (CRISPRn, knockout, Cas9)
Format: Pool, negative selection
Genes scored: 17995
Analysis: BAGEL
Hit criterion: Score.1 (Bayes Factor) > 0.0
Study: Behan FM (2019), PMID 30971826

Hits (1287):
TSLIG1, SKIC8, WDR43, TUBG1, TERF1, SS18L2, SRSF2, SNRPG, SNRPE, SNRNP200, RSL24D1, RPS3, RPS15A, RPS14, RPS13, RPS11, RPL27A, RPL24, RPL23A, RPL23, RPL17, RPL15, RBM14, RASA4, PPWD1,
POLR2B, POLD1, ORC6, NUTF2, NPIPA5, IMP3, HSPA9, H2BC7, HEATR1, GTPBP4, FAM86B1, CSE1L, CRNKL1, CLTC, CKAP5, CDC23, CCT3, BANF1, ARL2, RPP38, DBR1, ATP6V0C, ALYREF, MAGOH, RPL18A,
SF3B3, USP39, PSMA6, RPL37A, UBE2I, ANAPC10, LYRM4, ERVW-1, RPS7, GUK1, EEF2, SNW1, POLR2A, PWP2, TMA7, SMC4, PRELID3B, ABCE1, RACK1, EIF1AX, XAB2, UPF2, IMPDH2, SSU72, ACTL6A,
PSMB3, SF3B5, POLR3A, CDC7, DKC1, DAD1, RPL3, UBL5, PSMA1, POP5, INTS11, NOP58, KIF23, MAD2L1, RBBP4, RPS16, VCP, SNRPD1, IARS1, U2AF1, EIF3F, ANAPC1, RPS23, RPL11, DARS1,
SOD1, EIF3B, RPLP1, ATP6V0D1, PPP2CA, GPX4, POLR2E, RPS21, TIMM9, ATP6V1C1, EIF6, PRPF38A, SMNDC1, NELFCD, ADSL, POLD2, HINFP, RPL19, MFN2, RPL13A, RRN3, RPS10, RPL7, RPL14, PRPF31,
PSMG4, DDX21, RPP30, NAT10, EXOSC6, ACTR2, ATP6V1D, CFL1, NHLRC2, RFC5, NRF1, FNTB, BRF2, TRMT5, SPC24, OSGEP, POLR2C, PRC1, NAA50, RPL10A, LSM5, COPB2, RPL8, LARS1, DMAP1,
RPS15, PSMA7, WEE1, SUPT5H, GINS1, RPS24, GGPS1, WDR18, MED30, CDC27, RPA3, ALG1L1P, PSMC6, SPC25, CIAO2B, POLR2D, RSL1D1, ATP6V1A, RPL26, NUDT21, NAA20, ITPK1, TRAPPC3, PSMD12, HNRNPL,
RPS12, RUVBL2, EIF4A1, POP7, SRP54, RTF2, WDR75, H2BC15, RRM1, RPL36, BCL2L2-PABPN1, SPOUT1, ARMC7, SRP19, ELP3, RPL22, UBE2D3, DNM2, CTU1, SMU1, NCBP1, RPF2, NVL, DDX47, PFDN2,
DDOST, SPANXC, H2AB1, AQR, MTHFD1, GSPT1, CAPZB, RPS5, WDR33, DHDDS, TP53RK, SUPV3L1, MED20, POLR1C, KIF11, RPL6, SH3GL1, PUF60, HNRNPK, SF1, CHAF1B, SRSF3, POLR1F, STN1, RPSA,
RIOK1, SSX4B, AURKB, RANGAP1, ATR, PNO1, TOP1, MAK16, DHPS, EIF3A, SNRPD2, RHOQ, CDC20, LONP1, FARSB, TIMM10, RPAP1, RPA1, DTYMK, COPB1, DDX59, RFC2, ZPR1, CNOT3, LRP8,
NHP2, PSMB2, RCL1, CCT7, PRPF19, RAE1, POLRMT, MICOS10, SNRPD3, RCC1, UTP15, NRAS, CENPE, WDR1, ILF2, TOP2A, CHEK1, HNRNPH1, CDC37, PSMG3, NCBP2, PDCD11, ARIH1, ALG2, FECH,
DHX15, MYC, RABGGTB, SNRPF, NSF, PDPK1, PHB1, USPL1, RPL31, TOP3A, RBPJ, CEP55, SF3B6, PPIL2, RAD21, RPLP2, GNL3, FSAF1, EIF4A3, ALDOA, NOL6, ZNF705D, NUF2, EEF1A1, RPL5,
POT1, GFPT1, POP4, PRMT5, ETF1, TUBGCP4, RBX1, AGAP6, SAP30BP, CLP1, GMPS, ZWINT, SDHC, NEDD1, KDSR, PRAMEF11, TIMELESS, PSMB6, HAUS4, LSM7, ERH, USP17L5, CARS1, RPS19, POLR2F,
ZRSR2, UFD1, PHB2, LTO1, CCNK, DNAAF10, RPL12, POLR3B, SACM1L, RPS8, GPN2, PSMC4, MED6, HAUS7, PRPF8, UTP23, GTF3C5, SRP9, ARFRP1, UBA52, NMNAT1, ATP2A2, EIF1AD, KRTAP5-10, NPLOC4,
TTC27, CSNK1A1, AIFM2, HMGCS1, NOL9, RAD17, BYSL, CLNS1A, NUP160, SF3B4, XRCC2, TBCA, LAS1L, DYNC1H1, NIFK, HDAC3, DHX9, BMS1, RPA2, UTP20, CTDP1, POLR3F, NOC2L, MOCS3, SKP1,
HSPA8, GNL3L, CHAF1A, DUT, NARS1, PGK1, PCBP1, SLC35B1, CEBPZ, PSMA2, RER1, CSTF3, PSMD11, PCBP2, U2AF2, SNRPA1, GPN1, PPP2R2A, RBM25, VPS25, SRBD1, NMD3, TFRC, RRS1, RHOA,
CDC123, TTC1, PDRG1, NOP16, GEMIN5, TIMM23, SUMO2, COPA, RPS6, CAD, TAF13, LTV1, PES1, POLR2G, RAN, THOC2, UBE2N, NAPA, DDB1, MCM6, SNAPC3, ATP6V1G1, RTCB, TAF1B, TPT1,
CRCP, EIF2S1, RBMX, MED31, EIF3D, DDX49, PRPF38B, PSMB4, NSL1, SUPT4H1, DHX16, CDC45, RFC3, GINS2, CPSF3, EXOSC4, IGBP1, CDK9, DDX56, PMPCB, PPCS, TRMT112, SBDS, THOC3, FCF1,
PFN1, WARS1, MDM4, YRDC, ACTR8, CDC16, CPSF2, PPP1R7, TXNL4A, CCT5, SRSF7, COPZ1, SSRP1, NUBP1, MCM3AP, EIF2B4, ADSS2, CENPN, EXOSC9, TEN1, ERCC2, URI1, EIF5A, FPGS, SDHB,
SAP18, NOP10, SMC1A, AP2S1, PSMD6, WDR3, NUP133, TUBA1B, AK2, INTS9, PSMD3, EGR2, NRBP1, MAD2L1BP, GABPB1, RPF1, TRIM49D1, ATP1A1, MVD, SYS1, NELFB, EFTUD2, NOL10, CENPW, LIG1,
POLR2L, ATP6V1E1, ELP1, UBB, NPM1, GRWD1, EBF1, NOB1, NUCLEOLIN, POMP, ILF3, RPL30, SDHD, RPL13, AFG2B, ANKLE2, MAX, SMC5, RACGAP1, PSMB7, RPL28, POLR3C, RPL32, BUD23, IFNA16,
TICRR, WDR48, CCNA2, ELAC2, LUC7L3, PREB, CDC73, SPDL1, MCPH1, ELP4, RPL37, YARS1, EIF2S3, KRR1, IPMK, TUBGCP2, PPP1CB, FDPS, PFDN1, H2AC14, YKT6, AP3B1, IDH3A, HJURP, TRAPPC11,
NEDD8, ACTB, RPS20, DHX37, CCT8, PTMA, KRTAP5-6, RPL36A, TSLIG3B, PGGT1B, YEATS4, AZI2, DR1, EIF1, HEATR3, CIAO3, PKMYT1, PPRC1, MDN1, ANAPC11, TBL3, RPS2, SLU7, RIMBP3B, DDX20,
RPL10, NAMPT, SF3B2, RPLP0, PRPF4, CMPK1, RPP25L, IKBKG, ANAPC4, BIRC5, EIF3CL, GET3, BRF1, SUPT6H, TRNT1, SAE1, RAD51D, PPIL1, GTF2H4, ZCRB1, KIF4A, OXSR1, NUP107, TXNRD1, CINP,
TAF12, SEH1L, CSNK2B, NUP43, BRIX1, RPL27, GOLT1B, GTF2A2, TAF1C, TAF10, PPAN, NAA15, NIP7, PCYT2, QARS1, PRAC1, ATP6V1B2, SF3A1, RAD51, DHFR2, RPL18, SCFD1, CENPA, RAB1A, OGDH,
YJU2, INTS4, VCY, EIF2B3, ELP2, CCT6A, PNPT1, ELOC, MARS1, FBL, PSMD2, MBTPS2, SIN3A, WDR36, RNF20, NCAPH, AARS1, DDX54, TOMM22, TXN, HAUS1, COPS4, NUS1, TMA16, TBL1XR1,
BANP, RPL35, H2BC11, EIF3I, KARS1, ZBTB11, PRPF6, UXT, DDX52, COPS5, KRTAP9-4, GTF2H2C, PRMT1, ABT1, HARS1, TUBB, GTF3C4, DDX10, H2BC4, PSMC3, PAK1IP1, PMF1-BGLAP, ALG11, MASTL, SEC13,
SNAPC2, RAC1, RPS9, CDK1, EIF3L, LCE2C, TARS1, SSX2, SNU13, HAUS8, WDR5, WDHD1, WDR12, C18orf32, EXOSC3, RPP21, VPS37A, SRSF1, EIF2B1, CCT2, USP18, SEPSECS, LIN52, TRIAP1, SMARCA5,
CDK7, ELOB, SENP6, RTEL1, PPP4C, XRCC3, COPS2, KANSL2, DNAJA3, ARPC4, FAM50A, KAT8, ESPL1, THOC7, PAFAH1B1, GMPPB, USP7, LSM3, RPP40, KRTAP5-11, EPRS1, ATXN10, RAB6A, GTF2B, POTEM,
AMY1B, UBA2, PLGLB2, CDT1, DPH3, WDR77, WDR7, ACTR3, NGDN, TSR2, H3C13, MED27, H2AC15, RAD51B, VIRMA, RAD1, EIF3C, SNAPC4, HAUS5, CWC22, NLE1, KRT86, CDAN1, ZBTB35, MED14,
CDC42, COPS8, TAF1A, PCYT1A, ZBTB41, SNF8, GPS1, BCAS2, GTF3C3, SURF6, KNTC1, EIF3M, XRN2, WDR82, GINS4, RFC4, HAUS3, MED4, WDR55, H2BC13, OIP5, SMG6, RPL21, EDRF1, GDE1,
AATF, SETD1A, DDX55, EIF2B5, RPL35A, MT1E, ANKRD49, RPL7L1, IMP4, SNAP23, PGS1, BUB3, IRF4, NSA2, KPNB1, POLR3K, CDC6, CDIN1, DHFR, UROD, SSX4, RBM10, ISCA1, CSNK2A3, DPY30,
GTF2H1, PYROXD1, SNAPC1, TAF2, NOC4L, EXOSC2, RPL34, SUZ12, LLPH, ETNK1, HSP90B1, BOP1, LCE2D, UBTF, PSMA4, VDAC1, COX7B, SMG1, BCS1L, FNTA, RNF113A, UTP18, VMA21, EFL1, RMI1,
CTNNBL1, SF3A2, LETM1, DYNLL1, PWP1, MED11, NUP93, SHOC2, OXR1, LAGE3, RBBP5, MCM3, NOL7, CDC5L, SMC2, HUS1, MRPL23, 729574, THG1L, KEAP1, WDR70, GARS1, NOP14, NRDE2, RAB7A,
HAUS6, HCFC1, ERCC3, HSPA5, CCNT1, RPP14, ENTPD7, RNMT, DCTN2, ELP5, VBP1, TXNL4B, PAX5, CKS2, SMC6, TARDBP, MIS18A, METTL16, VMP1, CCDC59, POLR2H, DNLZ, POLR1B, SDHAF2, MCM2,
PAM16, SSB, SNRNP25, SUDS3, AHCTF1, MST1, SRP68, UMPS, MTREX, GRPEL1, DRAM1, NOP53, GPN3, SPANXA2, DNAJC17, TUBA1C, VPS41, ALG1, PSMD4, MRPL47, LSM4, PSMD13, SPDYE1, ABCF1, PNN,
UBE2T, GTF2E1, TBCD, TIMM13, SCLY, ANKRD36, DAP3, PIK3CA, ENY2, INO80B, BCL2, PSMA5, ISY1, GGTLC2, NDUFAF6, SDAD1, MRPL24, IL9R, SNRPB, THOC6, SNRNP40, KRTAP5-1, NUBP2, MRPL16, IPO13,
REL, TBCB, MRPL45, H2BC21, LSM10, PPP1R10, FBXW11, PDE6H, RIOK2, TCEAL7, RRM2, DTWD1, INCENP, SFPQ, CNTN1, RARS2, PPP1R11, PRPF18, RHOG, PKM, PRPF3, NMI, MMS19, OPA1, DPAGT1,
COASY, OGT, TOPBP1, ATP5F1D, MRPL34, MRPL28, ACIN1, DYNC1I2, TRMT61A, XRCC5, MEPCE, TXNDC16, RARS1, POLE, SARS2, ARF1, KANSL3, RTRAF, COPG1, RFWD3, GTF2E2, TIMM22, NOM1, RANBP1, SF3A3,
FANCI, LSM11, CMTR1, INTS3, SASS6, EIF3E, MPHOSPH10, RNPS1, HSF2, PA2G4, DOCK2, RB1CC1, ENAH, RFK, CHCHD4, PDCD5, ATAD5, CNOT1, CHORDC1, CSTF1, VPS50, MAPK1, MYBL2, SNRNP35, MRPL41,
KIF18A, SRFBP1, WDR24, SANBR, HGF, CCND2, LRRC37A3, YAE1, TAS2R43, LSM6, ANAPC2, NUP58, INTS2, PCNP, PSMD1, MAPRE1, POTEE, TRPM7, MDM2, AK6, NAA38, HTATSF1, CENPM, SINHCAF, FKBPL,
TNPO1, POLR1E, TACC3, ZNG1A, TPRKB, MMS22L, CTSL, IFNA13, ESF1, RPL38, TRRAP, UGT1A7, DIS3, XPO5, PMPCA, VPS16, SPANXN2, TPK1, MRPL11, PRMT9, CBFB, MRPL17, CENPO, RRP15, APC,
EXOSC5, CDC26, POLR1A, FDX2, NPAT, HAUS2, RRP1, LDHA, PPP4R2, PSMG2, TUBB4B, ACVR2A, FEN1, CHRFAM7A, PPP2R1A, CCNH, BOLA3, HSCB, ESCO2, PSMC2, H3C14, POLA2, MAP1LC3B, NDOR1, LIMS3,
PSMD14, KRTAP4-2, ARHGAP26, HEPN1, ABCB7, MED21, SRCAP, CENPS-CORT, PDCD6IP, HOMER2, CTCF, LSG1, TSR1, ZNG1C, GNGT1, POLR1H, MAT2A, PLK4, EWSR1, PEX14, MTOR, MFN1, HGS, BET1, AKIRIN2,
AP1AR, PRPF40A, TUT1, RGPD6, BUB1, PTPN11, SNRNP70, CLSPN, MRPS14, IK, RBBP6, ALMS1, SNUPN, SARS1, BPGM, ORC1, SAMM50, RBM27, PTTG1, DDX51, RBM22, NBAS, PRKRIP1, STX18, NDC80,
ZCCHC9, HNRNPA1L2, LCE1E, RPS27A, MED18, TNP1, TYMS, UBE2M, RFT1, ZC3H11A, EIF2S2, EED, GFER, UTP4, ATP6AP1, PLK1, NSMCE1, URB2, CANX, CDIPT, NASP, MRPS34, TSC2, COX5A, NCAPG2,
IARS2, UGP2, RRAGC, GET4, RBM28, MIS12, SLBP, RPTOR, NPRL2, DHODH, DEFB103B, VPS35, AKAP3, GTPBP10, ZNF486, APOBEC3D, KIF15, ATP6V1F, SRRM1, KDM8, NUP155, FIP1L1, PPIA, RAD51AP1, CCZ1B,
CENPL, RRP7A, ARV1, HIKESHI, RGS7, MRPL57, NMRK1, AASDHPPT, RRAGA, ICE2, XKR9, XRCC6, AIRIM, CNOT4, RPL7A, NDRG3, ACTG1, NKAP, TADA2B, IFT88, GLS, CIAO1, AURKA, GCLC, MED22,
ALG9, APOOL, PISD, NELFA, MUC20, PSMG1, GEMIN4, KRTAP4-11, SLC39A7, KRT81, PPM1D, ASH2L, ARL13B, RPN2, ERBB4, BMP8A, EXOC7, ZNF98, OLA1, H2BC9, PLRG1, MID1, NUP54, POM121C, ARHGAP6,
PDCD7, DSN1, ISG20L2, MED28, RMP24, SBNO1, BCCIP, HIGD1A, THOC1, SCLT1, SMAGP, ROCK1, TRAPPC8, GTF3C1, NOLC1, CDCA8, METTL14, ABHD17B, IMMT, CTAG1B, ABHD17A, GTF2IRD2, LCMT1, DEXI, H2BC17,
DDX41, PFAS, RABGGTA, GOLGA6C, CTAGE9, SMC3, VPS28, H2BC5, SNRNP27, NUP85, YARS2, MRPL38, AFG2A, ANO3, PELP1, VMA22, CACTIN, AZGP1, RNF207, ATAT1, DNTTIP2, CCAR1, FANCC, PPA1, CAP1,
AKR1C2, DSCR4, NUDC, SMARCB1, CDK2, DDX5, KRTAP5-8, DDX3X, RAD51C, GET1, DDX18, MRPS25
